# Multiforme Consistent Hes3 Interference GSE120647 1

Organism: Homo sapiens
Source: Enrichr library RNAseq Automatic GEO Signatures Human
Set type: genes differentially expressed between conditions of a GEO RNA-seq study

Up-regulated or higher (250):
ABL1, ABLIM1, AC026348.1, ADAM15, ADM2, AFF1, AKAP12, ANGPTL6, ANKRD11, APC2, APOLD1, ARFGEF3, ARHGAP21, ARHGEF7, ARK2C, ARL10, ARRDC4, ASNS, ASS1, B4GALT1, BICD2, BOK, BRWD3, BTG2, C17orf107,
CA11, CABIN1, CACNA1G, CAMLG, CARS1, CASP7, CBS, CCDC184, CCN3, CDC50A, CDK14, CDK6, CEBPG, CFAP36, CH17-258A22.4, CHAC1, CHST15, CLSTN3, CNOT12, COL7A1, CREB3L2, CUBN, CUL4B, CYP26B1, DCAF6,
DCBLD2, DENND11, DENND2A, DENND5A, DNHD1, DOCK11, DUSP3, ECE1, EHD2, EIF2AK3, ELK4, ERO1A, FAM131B, FAM199X, FAM219A, FER1L4, FGF11, FILIP1L, FKBP14, FLNB, FOXN3, FOXP4, G3BP2, GANAB, GBE1,
GFPT1, GLRX, GOLGA2, GPATCH2L, GPR162, GPRC5A, GPT2, GRB10, GSDMB, GYS1, H2BC5, HABP4, HHIP, HK2, HSD17B14, HSDL2, HSF4, HSPA13, IGF2R, IGFBP5, IL21R, INHBE, INSIG2, ITGA5, JDP2,
KCTD16, KDM2A, KDM2B, KDM4B, KDM5B, KDM6B, KDM7A, KISS1R, KLHDC10, KMT2C, LARP6, LCNL1, LDLR, LMLN, LONP1, LONRF1, LOXL2, LPP, MAF, MAP1B, MAPK6, MARS1, ME1, MESD, MIOX,
MIR1199, MKNK2, MTHFD2, MTM1, MXI1, NAMPTP1, NDRG1, NECTIN1, NFATC4, NHSL1, NIM1K, NOLC1, NPTXR, NUPR1, OCLN, OGFR, OSBP, OSBP2, OSBPL2, P2RY11, P4HA1, P4HA2, P4HB, PCDH1, PCK2,
PCYT1B, PDE4C, PDIA2, PDXP, PECAM1, PERP, PFKL, PGPEP1, PLCXD1, PLOD2, PMAIP1, POFUT2, PPAN-P2RY11, PPP1R3B, PPP2R2A, PPP2R5B, PRDX4, PSAT1, PTPRF, RAB39B, RAB6B, RBPJ, RGS16, RGS19, RHOB,
RIMBP3C, RIMKLA, RIN2, RNF24, ROPN1L, RP11-155G14.5, RP11-231C14.4, RP11-577H5.5, RP5-875O13.7, RPL7P23, RPS6KA2, SAMD14, SARS1, SCAND2P, SEL1L3, SESN2, SETD7, SLC1A4, SLC30A1, SLC33A1, SLC35E4, SLC38A1, SLC6A6, SLC6A8, SLC6A9,
SLC7A1, SLC7A11, SLC7A5, SLCO4A1, SPAG4, SSTR3, STC2, STUM, STX12, SULF2, SULT1A3, SYNE3, SYNPO, SYT17, TAGLN2, TCP11L2, TFRC, TGFB1, TM4SF1, TPM4, TRAF3, TRIB3, TRIOBP, TRPS1, TUBE1,
TUFT1, TVP23B, TXLNB, UBE2O, UBE3A, UBR5, ULBP1, UNC5B, VLDLR, VOPP1, WBP4, WDR54, ZBTB21, ZDBF2, ZNF12, ZNF160, ZNF395, ZNF419, ZNF470, ZNF516, ZNF616, ZNF816-ZNF321P, ZNF84, ZSCAN29, ZW10

Down-regulated or lower (250):
PDGFC RAD51AP1 HAUS2 EEF2KMT SMARCD2 UBE2D1 HAUS5 EOGT EXOSC9 GSR NUP35 KDR DARS2 STK17A CHDH DPY19L1 C2orf69 BMAL2 GNG2 POLR3K CERK LMNB2 SEMA3B C3orf70 WDR77
CKAP2L SNAP23 MTA2 SNRNP27 AMMECR1 TMEM181 RP5-1022E24.6 RP11-467J12.4 PAQR4 METRN MRS2 RP11-73M18.2 MTCL2 SUV39H1 MIGA1 CCNE2 INMT-MINDY4 BCL7C GALNT1 TMEM109 RP11-34P1.2 MXD3 LIN28B ID3 ELAVL1
CD46 POLQ WDR4 LHFPL6 DICER1 COQ5 CSTF2 MSI1 SOCS5 ROPN1 MCM6 STRADB DLX1 CDC25A LMNB1 SPAG5 PDGFA MFSD1 SKA2 BAZ1B SKA3 SSB CHAF1B COQ3 MCM5
AIF1L NOC3L ISLR TRIM45 SNRPD1 PRR11 BEND3 RHOJ MRPL24 MT-ND5 TMEM268 BCS1L VPS50 MRTO4 WDCP MT-ND6 ESCO2 POLE3 FEN1 ZNF614 ANXA1 MBOAT1 VAV2 HIGD1A HMGN5
PRMT7 KLHL2 CORO1C NDUFAF3 TLCD1 RP11-542C16.2 ARHGAP11A TRAF4 NACC1 MPHOSPH9 SMARCB1 KLHL15 LIG1 MCM4 GCSH DBI ZNF260 AATF BTG3 GPATCH4 MCM2 ZBTB45 KAZALD1 ASH2L FAABTP
GASK1A NCEH1 NOTCH1 KCTD10 TNFRSF11B LMO4 PRRX1 TRIL SPRY4 GRK2 ATOH8 SLC25A10 TUBG1 KIF20A CWC27 CHAC2 ARSB BRIP1 HMGB3 ASF1B DNAJB14 BEX3 BMP2K ADCY3 LRRTM2
LDAH CPOX TTC23 LSM3 MYCBP TNFRSF19 CDC7 TMT1A FGFBP3 INIP GNL3LP1 CCDC167 SMARCD1 LRRC58 MDFI C18orf54 WDR76 TMEM167A KLHDC3 RAMAC DHFR TSLIG3C CENPM CIT AKAP7
DCUN1D1 GTF3C2 LIN7C POMGNT1 GXYLT1 SCML2 FABP7 KLHDC8A RAD23A TOMM40L RTN4IP1 FBXW2 RRM1 TTYH1 SERF1B RUMY1 SLC25A11 TRUB2 RP11-211N8.3 SAPCD2 FURIN GCSHP5 KIF21A ZMAT3 NUDT4
TMEM245 ABHD17C EDNRB KCNA2 FCGR2A TRUB1 FDX1 AEN EPHA2 CCL2 SLC15A2 SPRING1 SULT1A4 PSMB5 RRM2 NHS FUT8 BANF1 RSRC1 PHAX ACAD9 CCDC97 PKNOX2 COPS7A MYBBP1A
NTHL1 GAS2L1 IMPA2 RFWD3 PHLPP2 LRRC8B SACM1L LITAF UBQLN2 LEPROTL1 OAS3 POLA1 UNG GRWD1 GMNN MRM2 RELL1 SLC1A3 NEK7 ALKBH2 SEPTIN11 PTPN1 FUS MCM9 TPRG1L

Study: GSE120647
